Organism: Homo sapiens
Source: Enrichr library LINCS L1000 Chem Pert
Set type: genes differentially expressed after treatment with a drug or compound
Resource: https://clue.io/

Up-regulated or higher (93):
ITIH5, QPRT, G0S2, SLC39A6, FHL1, FOXF1, SEL1L3, ADIRF, MYCN, GNAS, IDS, A2M, RGS5, FABP4, ALDH5A1, SLIT2, HLA-DPA1, PTGDS, HES1, SERPING1, PTGS1, ACKR1, ASS1, CD3D, BID,
GUCY1A1, GALNS, SULF1, IGFBP3, PTPRD, PLIN1, ERBB4, SERPINF1, HLA-DQB1, FMO2, NGRN, ACKR3, CXCL13, SLC35E3, ITGAV, CFD, XIST, PGAP1, HLA-DQA1, GPNMB, ST3GAL5, NEFL, PDE1A, LRRC17, RBP4,
CTSZ, PTN, ADH1B, STC1, GUCY1B1, CD52, PIK3C2B, CLU, CADM1, LTBP1, GPX3, CA12, COL6A1, PLVAP, SLCO3A1, TFPI2, HDGFL3, AKR1C1, AUTS2, SCGB1A1, SDC2, RARRES2, TCF4, TYROBP, CAV1,
TSPAN7, CKB, LDOC1, SPARCL1, ORAI2, MFAP4, AKR1C2, RRAGD, IFITM1, ENPP2, CDH1, VWF, IL1B, COL14A1, CYP2J2, MEIS1, CHRDL1, CHI3L1

Down-regulated or lower (61):
ABL1, ARF6, ATP1A1, ATP1B1, BAG3, CA2, CALML5, CCNA2, CCNB2, CDC20, CDC25B, CDC42EP4, CDK7, CLTC, CSNK1D, DNAJB1, DUSP5, FOSL1, FZD7, IGFBP4, IRS2, ITGA6, KLK5, KRT7, LASP1,
LBR, MAFF, MAP4K4, MAPKAPK2, MCM3, MELK, MYO10, NET1, NFKBIA, PCNA, PDE4B, PHLDA1, PLAC8, POLE2, PTP4A1, PTX3, RAD23B, RNF138, RNPS1, SLC16A3, SLC38A2, SOX9, TCN1, TFAP2C, TIMM9,
TIPARP, TM4SF1, TNPO1, TRAM2, TXLNA, UBE2S, UGCG, USP1, USP22, VAPA, ZFP36L1

Gene set: LJP006 MDAMB231 24H-alvocidib-10
